Gene list: EGFR knockdown 96h HA1E
Species: Homo sapiens
Database: Enrichr library L1000 Kinase and GPCR Perturbations
Set type: genes differentially expressed after knockdown, knockout, mutation or overexpression of the named gene
Resource: https://clue.io/

Up-regulated or higher (300):
PCDHGB6, SOX14, PPEF1, OR7A17, GPR32, FLJ11292, KRTAP1-3, ZFP2, CUL3, TAS2R16, DRD3, ZNF81, TPT1P8, SLC2A4, ZNF157, EPHA5, S1PR5, FAM149B1, ZNF41, OR2F2, GTSE1, TTI2, CDY1, MIP, NR5A1,
CCDC33, RPL35A, HTR7P1, PCDHB17P, CCDC144A, IFNA5, VN1R1, KIAA0087, MGC13053, ZNF780B, MAML3, USH2A, GRIN2B, SMIM2, MSH4, B3GALT1, IFT54, LINC00588, TRPC5, HOXD3, APC, SUGP2, ETV3, DYM, COPE,
ZNF214, KLHL26, RPS4X, FBXO4, CTAGE1, TAS2R4, GCM2, CHRNB4, NPHP4, GOSR1, COLEC10, ANKRD36BP2, PBOV1, IMPG1, TMSB10, ERC2-IT1, MTCL2, SCN11A, TMEM144, MYH15, TRPC3, COL4A3, PLA2R1, IST1, SNX1,
OR2J2, LOC100287590, APC2, CDK10, SMR3A, ETFDH, GNRH1, COXFA4, SLC2A11, NR0B2, RAB40A, LCOR, UBA6, ZNF749, CES1, PDE7B, ELP6, MCF2L2, RBP4, MBL1P, LINC01587, CFAP68, TLX2, TNP2, NPVF,
USP34, AGGF1, DEFB126, RFX1, ASPSCR1, PPP2CB, SCTR, GFOD2, CRISP1, CLCA3P, MTRF1L, BTN2A3P, MAST2, PBRM1, NOP14-AS1, BRS3, GPX5, FARP2, VHL, FETUB, GRM8, LAMB4, EEF1A1, IFNA6, ICOSLG,
PRDM1, FSCN2, TTTY2, EXOG, OR7C1, CFAP43, ZNF234, NR2E3, QRICH1, NSUN7, POLR2J4, AMELX, LOC1720, MAP3K13, SPACA1, AGAP2, DCUN1D2, ZXDB, AKAP6, MAGI2, ZNF335, LOC100130331, ZNF355P, PCDH11Y, BBS9,
PCDHGA11, PLAA, KRTAP9-9, FKRP, EPCIP, RPA4, CPLANE1, PHF14, ZNF471, PIK3R3, TSGA10, ITSN1, SPATA31F2P, SYN3, HNRNPA3P1, PTH, GPR135, TECTA, CABP5, LRP2BP, FER1L4, FBXW10B, RPL7A, TTLL5, RPS20,
TAS2R9, HESX1, ABHD6, ARSB, GOLGA6A, FAM224A, RALGPS1, RPS18, SCN8A, ASIC2, RPL41, AZGP1P1, NEU2, NFKB2, PPP1R37, BTC, ZNF254, NYX, RNF32, TERF2IP, NPFF, TKFC, PIDD1, EDDM3A, PCDH11X,
RPL37, HRH4, GRM7, ZPR1P1, RXRB, CADPS, URB1, HR44, PPARA, TK2, RIMS1, RPL23A, KRTAP4-7, SEC14L3, DIAPH3, COQ8B, OR2W1, SLC35F2, KCNJ14, VENTXP1, NR1H4, RASAL2, KRTAP5-9, MAP3K20, TPT1,
KRTAP2-4, PAX4, DOT1L, VEZT, SEC14L4, KCNA1, FOXE3, ITGB1, DNAJC28, TLL1, MYO3A, TBR1, RPS14, IFNA2, ZC3H7B, ZKSCAN5, GPR75, LCMT2, CMKLR2, STRADA, PDE6C, IQCH, CYP2C18, BSDC1, SAFB2,
KIR3DS1, DKFZP434C153, EDDM3B, HOXA2, RPL19, TEX12, ZBED4, THAP9, ACOX1, C22orf46P, ATP2B3, HNF1A, MAGEB3, SIRT5, FCGR1A, PRLR, SMAD5-AS1, CYLC2, PANK4, HEXA-AS1, GLRA1, GP6, SMG7-AS1, TF, POM121L9P,
MYO7B, OMP, PSORS1C1, ARL2BP, MBTD1, DCLK2, TAS2R14, PROZ, GLP2R, DBF4B, AP4E1, ADAM3A, MAGEB4, IFT74, GTPBP10, REPS1, PRO2012, CACNA2D1, TAPT1, OTUD7B, MCF2, PDE12, KCNK13, MTNR1A, CNGB1

Down-regulated or lower (300):
SOX30, MTNR1B, NUP88, IRF4, TMCO1, INO80D, LAG3, DKFZP434A062, EGFR, RNPEPL1, ATP6V0A2, CCIN, PVT1, PDX1, GLRX3, WDR74, SLC45A2, MYO5A, TFAP4, FHL2, EEF1AKMT2, NCR2, SS18L2, CD5, PSMD4,
ZNF197, B3GAT3, IL21, NOL10, SLC49A3, ZMAT4, MTERF4, TMEM238L, NUDCD3, LINC01565, NOS1, GUCY1A2, ATP9B, FNDC8, MRPL9, CHRNA5, GHSR, DHRS12, DOC2B, GJA9, LOC100129250, DCLRE1B, PLA2G2E, DCAKD, CCN1,
VWA7, ZNF460, RPS17, ROBO4, CST8, PCDHGA9, CREB3L1, CASC3, PAX8, JAK3, VWA8, TRBC2, LHX5, SNX29, HDGF, HIVEP3, OR12D2, ADAM20, MALT1, KREMEN2, PSG1, CHRNA6, LGALS14, NSFL1C, BCL2L10,
BTF3, FAM110D, EIF3M, NAA80, IL1RAPL1, PGAM1, KLF15, ACVR2B, MYC, NUDT7, TM9SF3, KLK15, LIMD1, ULBP2, ABI2, PFN1, NPAS3, EFCAB6, TIMM8A, PIK3C3, DPH5, PRKACG, PPP1R2C, GUCY2D, SSX5,
GSTT4, RPSA, TRAT1, DNAJB12, ABL2, CGGBP1, SLC6A13, CLDN9, SCLY, DDRGK1, RPL39, BTK, OR7E24, TFDP3, TTPA, ADAM19, PRDM5, UBXN1, SIRPB1, CACNG4, GEMIN6, CHRD, PXN, GEMIN7, KRT8P12,
TCHH, HTR3B, ITPA, FLJ11710, PRDM11, SLC5A2, LIMK1, DPH2, FBXL8, IRS4, CCDC134, WDR55, SGF29, UBE2C, JPT2, RGS10, IKBKE, INO80B, RASSF7, SLC5A5, GPR173, KLF12, SLC18A3, PCNP, MAP3K19,
SLC67A2, RNF113A, PAOX, MKRN3, PARP11, AQP2, TP53TG5, CDH15, KISS1, TDRD3, OSM, PCDHA3, TCL6, WDR4, CCDC9, LOC100506571, GFER, WNT6, IFNB1, SIRT6, KEL, TRAF2, CNDP2, CYP7B1, FBXO38,
NHEJ1, COX8A, PTPN1, HABP4, PRKCG, MTHFR, POLR1E, CLTA, SSTR1, DHX34, ANKMY1, IDH3B, KSR1, FLJ13224, ATOH1, HTR5A, CPLANE2, ALX3, COL13A1, TOM1L2, SCN4A, TAGLN, ATXN7L1, FAXDC2, OR1F2P,
ATF7, OCLM, SLC35D2, LOC100128640, TPSG1, STAM2, NAA35, SELP, IGHG1, COX7A2L, NECTIN1, GPR27, HRH3, CLDN11, CYLC1, MYOZ3, ABCB11, PKLR, LOC79999, ZNF79, PLK3, UBOX5, ITGB5, CD28, ABCD1,
KIF2A, PDCD2, MAPK9, POU6F1, TNK1, LTC4S, TIMM9, MTMR8, AFF2, MLEC, USP19, MRPL41, PLCB2, P2RY10, MLX, CHAT, PRSS23, UMPS, SLC9A7, RHO, PMF1, KDM5B, TRBV10-2, NPAT, DOCK9,
ECE2, TCP11L1, OR7A10, RABL6, SNTB2, DUSP13B, BICDL1, CLCF1, EIF2B3, TTC4, GNL3LP1, MEAK7, ATP2C1, FLT3LG, SSTR5, FARS2, LRCH4, EDEM1, DBNDD1, TNXB, COA7, CD6, SLC13A4, NRF1, PAK4,
NOP56, ULBP1, CRYGD, NENF, PSMC1, RPS23, NFATC1, CBLB, UCP3, FAM66D, RITA1, SLC22A14, TMEM143, ZNF484, CSF2, TNFSF11, CAMK4, CFAP70, MVP, ANXA2P3, MATN1, DNM1, KLHDC4, MMP25, CHRNA2
